Set: VARS1
Species: Homo sapiens
Database: Harmonizome dataset LINCS L1000 CMAP CRISPR Knockout Consensus Signatures
Description: valyl-tRNA synthetase 1 (NCBI Entrez Gene Database, 7407)
Link: https://ncbi.nlm.nih.gov/gene/7407
Set type: gene perturbation
Association: gene-gene associations by differential expression of gene A following perturbation of gene B
Measurement: gene expression by L1000 assay

Increased expression (250):
POSTN, KRT23, OXTR, ASNS, SLC7A1, KCNJ16, MYBPC1, STC2, CHAC1, ABAT, TCTA, SLC38A1, CRYAB, TPBG, MICAL2, ADAM10, PXDN, NIBAN1, PCK2, ASS1, DUSP5, SAMD4A, AGT, FRS2, APOD,
IFI44L, SASH1, SPOCK1, RBPMS, PHACTR2, ZNF91, HSPB8, AKR1C2, SMAD3, PDZK1, MEF2C, UCHL1, SLC39A14, RBM47, HTATIP2, TRIM22, SNAP25, CXCL14, VLDLR, TIMM9, KANK1, CHGB, KBTBD11, AMPH, OAS2,
PFN2, THBS2, MAN2A1, PDE8B, CGRRF1, SCG5, FARP1, PTN, KLK6, HOMER1, SPATS2L, RAD23B, IGSF1, TTN, ARMCX3, NTRK2, AREG, GRIA2, MT1X, CXCR4, SERPINB8, SYNE3, PNMA2, WASHC4, PLXNC1,
ISG15, VEGFC, NNMT, ZMAT3, CKM, TG, OLFML2A, SCGB2A2, BEX1, TUBB6, CTSB, YBX3, CBS, SOX9, ADAMTS5, RHOBTB3, PLAAT3, DIPK1A, SYNM, LGALS8, RIGI, PHGDH, EGR3, PTER, CLPX,
KRT7, DDAH1, EFHD1, MYL1, GLDC, YES1, EXOC5, LGALS3BP, TM2D1, KLF9, CHRNA1, CRABP1, AQP1, SLC27A2, CPVL, TSHR, FXYD5, TJP2, SLC2A5, DDX10, LRP2, GCLM, TXNDC9, SLC35G2, PHF11,
CAMK2N1, FGB, SLC7A5, KLHL41, SH3YL1, SPTLC1, FOXE1, OGT, KRT8, MFAP5, IGFBP5, TNNT1, TNFRSF10B, VSNL1, CALB2, IFIT1, GSDME, ZMYM2, PLOD2, PAK1, PSAT1, ISG20, TAOK3, TGFBR3, KRT14,
GLA, B3GAT1, NRCAM, TGIF1, CLEC2D, DTNA, PDGFC, SLC67A1, INHBA, RAI14, KRT19, ENPP1, GARS1, CSRP3, ZNF281, H2BC12, INHBE, NT5E, PIP, MBL2, CALB1, ME3, WARS1, IL32, ARMCX6,
NAV3, TYMS, TMEM176B, MT1F, MTF2, AGO3, OAS1, XPO7, NECTIN3, TPD52L1, MYT1L, EPS8L2, AKR1C1, LRRC8D, GATA3, GSK3B, LEPROT, HIPK3, INSR, FGF1, SLN, MYLK, LY6E, SLC35D2, CNPY3,
LRRFIP1, NMNAT2, SARS1, COL15A1, RCAN1, ACSL1, MYOF, GADD45B, INHBB, NRIP1, PLAU, PTPRD, ATP6V1C1, MET, CTH, CTBS, GRB10, ACTA1, TSC22D2, KCNE4, TNFSF4, TM6SF1, ELP1, DHRS2, YIPF6,
FUT1, TNNC1, MSRA, TENM1, MXRA5, NINJ1, CHP1, SGCE, PIGB, LIPG, CD44, CLIP3, HSPB3, ZMIZ1, FUT9, ALB, XAF1, IGF2BP3, KRT18, DYNC1LI2, GBA1LP, SERPINI1, PDE4DIP, TMEM135, ELF5

Decreased expression (249):
CSTA, CEACAM6, MDK, S100A8, ID1, IGFBP2, FRZB, TSPAN8, CXCL8, SERPINE2, S100A9, ROBO1, LYN, C7, HLA-DQA1, BAMBI, SLC39A8, TARP, GSTP1, MMP9, TGFBI, PLEK, CIAPIN1, PTGS2, EIF5A,
AQP9, BPHL, NETO2, CES1, ID3, DMBT1, ITGAE, CEACAM5, CHKB, CD40, ADIRF, STK10, FGFR3, EMILIN1, TMC5, OLFM4, CYP4B1, NDNF, KCTD12, HLA-DMB, MMP12, C2CD5, MAGEA3, RASGRP1, CREG1,
SCGB1A1, LCP1, WFDC2, COL9A3, THBS1, TBX2, SPON1, AMD1, NPIPB3, ANKMY2, PCOLCE, C4BPA, LYZ, NLRP2, G0S2, DHRS9, FCN1, SERINC5, PLA2G7, LEFTY1, MOXD1, SLC44A4, TGM2, CCNB2, PLTP,
TMEM45A, TDP2, CLMN, SELENBP1, TMT1A, GLO1, TYROBP, SLC6A8, BLTP2, SFTPC, MCAM, SFRP4, MECOM, PKP2, SRSF7, RAMP1, OCRL, ALDH5A1, MAF, GPM6B, NUSAP1, PDZD8, PGAM1, CFI, ADH5,
EMP3, PAPSS1, EYA1, NDRG1, LRBA, LITAF, RAB21, EYA2, BIRC2, NVL, GPX1, DEGS1, NCF2, EMX2, GATA2, CSF2RB, BCL2A1, ITPR3, ABCF1, HSD11B1, THAP11, PLK1, CASP10, MUC4, LTA4H,
MARCO, POLR3K, AURKB, FCER1G, ASRGL1, CCP110, TCF21, PLLP, IARS2, DRC9, PDGFRA, CTNNAL1, ENAH, ADAMTS1, ENO2, CEP57, ADARB1, WNT5A, PRKAR2B, H2AZ2, SORBS3, CRYBG1, CALD1, LAMB1, MUC16,
CYP1B1, DHCR24, COL6A1, RESF1, FTO, FLNA, EDNRA, EPHX1, RPA3, NDUFAB1, HSD11B2, DCTPP1, TTC19, PID1, MYD88, MAP2K6, ACP5, DLX2, ISOC1, COXFA4L2, ACP3, GNPTAB, ZNF423, HMGCR, DENND2D,
NDP, CORO2A, RPS5, SOX17, CDS1, ALDH1A2, IRF6, NOTCH1, PHF20, MMD, FAM162A, SFTPD, AKAP8, HTRA1, EMP2, LANCL1, SFTPA2, ZNF264, LYPD1, CPM, BCL11A, RPL10, PLN, CLCA1, NSF,
ABCC1, OIP5, CAVIN1, POGLUT2, EFHC2, CARMIL1, LGR5, GSTA4, ADH1C, ESR1, FABP6, TFPI, SLPI, EHF, FCGRT, MARCKS, LTBP4, MYCL, CLEC7A, ARL6IP1, CRISP3, POP7, DDX42, NR2F6, PTMS,
DPYSL2, TMEM164, MNDA, FOXC1, FSCN1, TRIM28, KLHL9, SRGN, CHERP, AHCYL2, NARF, G3BP2, ADI1, POLR2C, PDLIM2, ITPR1, GRB7, ADD3, CDC42, JRKL, AMFR, ZNF652, C5AR1, ARL2BP
